Organism: Homo sapiens
Source: Harmonizome dataset LINCS L1000 CMAP Signatures of Differentially Expressed Genes for Small Molecules
Set type: small molecule perturbation
Association: gene-small molecule associations by differential expression of gene following small molecule perturbation
Measurement: gene expression by L1000 assay

Increased expression (46):
- CRIP1 (cysteine rich protein 1)
- PLPPR4 (phospholipid phosphatase related 4)
- CTSK (cathepsin K)
- GLUL (glutamate-ammonia ligase)
- TFRC (transferrin receptor)
- CXCL10 (C-X-C motif chemokine ligand 10)
- RGCC (regulator of cell cycle)
- NLRP2 (NLR family pyrin domain containing 2)
- EREG (epiregulin)
- LGALS8 (galectin 8)
- PLA2G2A (phospholipase A2 group IIA)
- TCFL5 (transcription factor like 5)
- LEF1 (lymphoid enhancer binding factor 1)
- H3-3B (H3.3 histone B)
- TPST2 (tyrosylprotein sulfotransferase 2)
- SDC2 (syndecan 2)
- ADA (adenosine deaminase)
- DUSP2 (dual specificity phosphatase 2)
- CYFIP1 (cytoplasmic FMR1 interacting protein 1)
- CP (ceruloplasmin)
- NRN1 (neuritin 1)
- C6orf62 (chromosome 6 open reading frame 62)
- ZNF331 (zinc finger protein 331)
- PAN2 (poly(A) specific ribonuclease subunit PAN2)
- CHL1 (cell adhesion molecule L1 like)
- XIST (X inactive specific transcript)
- FCGRT (Fc gamma receptor and transporter)
- PCOLCE (procollagen C-endopeptidase enhancer)
- PSD3 (pleckstrin and Sec7 domain containing 3)
- CHI3L1 (chitinase 3 like 1)
- SCRG1 (stimulator of chondrogenesis 1)
- TWIST1 (twist family bHLH transcription factor 1)
- HCAR3 (hydroxycarboxylic acid receptor 3)
- 1060P11.3
- GABBR1 (gamma-aminobutyric acid type B receptor subunit 1)
- CFB (complement factor B)
- RUBCNL (rubicon like autophagy enhancer)
- CD81 (CD81 molecule)
- GPNMB (glycoprotein nmb)
- IGFBP6 (insulin like growth factor binding protein 6)
- SLCO2B1 (solute carrier organic anion transporter family member 2B1)
- COLEC12 (collectin subfamily member 12)
- COL6A1 (collagen type VI alpha 1 chain)
- PRAME (PRAME nuclear receptor transcriptional regulator)
- STC2 (stanniocalcin 2)
- SPON2 (spondin 2)

Decreased expression (54):
- MN1 (MN1 proto-oncogene, transcriptional regulator)
- MYH11 (myosin heavy chain 11)
- NEFH (neurofilament heavy chain)
- IGFBP5 (insulin like growth factor binding protein 5)
- SCGB1D2 (secretoglobin family 1D member 2)
- ISG15 (ISG15 ubiquitin like modifier)
- DNAJC12 (DnaJ heat shock protein family (Hsp40) member C12)
- HAT1 (histone acetyltransferase 1)
- HOMER2 (homer scaffold protein 2)
- LGR4 (leucine rich repeat containing G protein-coupled receptor 4)
- COX7B (cytochrome c oxidase subunit 7B)
- SYT1 (synaptotagmin 1)
- S100P (S100 calcium binding protein P)
- RRAGD (Ras related GTP binding D)
- OLFM4 (olfactomedin 4)
- CHIC2 (cysteine rich hydrophobic domain 2)
- MAP7 (microtubule associated protein 7)
- CDC42EP3 (CDC42 effector protein 3)
- RPA3 (replication protein A3)
- NTRK2 (neurotrophic receptor tyrosine kinase 2)
- CD24 (CD24 molecule)
- FSTL1 (follistatin like 1)
- CXCR4 (C-X-C motif chemokine receptor 4)
- FXYD3 (FXYD domain containing ion transport regulator 3)
- ANXA5 (annexin A5)
- GATA3 (GATA binding protein 3)
- AQP3 (aquaporin 3 (Gill blood group))
- CAST (calpastatin)
- IGFBP7 (insulin like growth factor binding protein 7)
- TGFBR2 (transforming growth factor beta receptor 2)
- MGAM (maltase-glucoamylase)
- GSTM3 (glutathione S-transferase mu 3)
- PDZK1IP1 (PDZK1 interacting protein 1)
- PLAT (plasminogen activator, tissue type)
- KAT6B (lysine acetyltransferase 6B)
- BEX1 (brain expressed X-linked 1)
- PALLD (palladin, cytoskeletal associated protein)
- ANXA3 (annexin A3)
- AGR2 (anterior gradient 2, protein disulphide isomerase family member)
- KYNU (kynureninase)
- AKR1B1 (aldo-keto reductase family 1 member B)
- ANXA2 (annexin A2)
- CCND2 (cyclin D2)
- CRISP3 (cysteine rich secretory protein 3)
- CCN1 (cellular communication network factor 1)
- DACH1 (dachshund family transcription factor 1)
- TFF3 (trefoil factor 3)
- AMIGO2 (adhesion molecule with Ig like domain 2)
- CDH11 (cadherin 11)
- PDGFC (platelet derived growth factor C)
- IGHM (immunoglobulin heavy constant mu)
- PAX2 (paired box 2)
- TFF1 (trefoil factor 1)
- TUSC3 (tumor suppressor candidate 3)

Gene list: BRD-K16189898_CHIR-99021_HME1_3_h_0.37_um
